Gene list: Aliskiren
Species: Homo sapiens
Database: Enrichr library LINCS L1000 Chem Pert Consensus Sigs
Set type: genes differentially expressed after treatment with a drug or compound
Resource: https://maayanlab.cloud/sigcom-lincs/#/Download

Up-regulated or higher (242):
FGFR3, SORD, BCR, RACGAP1, WWTR1, NRP1, SORBS2, TPX2, CRYBG1, NRGN, SPART, RAB27A, PTPRM, MRTFB, CETN2, KDM3A, SRC, ACSL3, MANSC1, GPM6B, TUBB2A, PLCB1, ADM, NQO1, ANXA1,
PTPN4, HSPA2, CIAO3, GMDS, COL4A5, NKX3-1, CDCA4, MAGEA6, NMI, CLCN3, NR1D2, CD2, EFNB2, SLC44A4, MMP1, CSTA, ETNPPL, ZIC1, KCNJ16, ZNF395, POLDIP3, RPS5, MLF1, FOXC1, SPP1,
NPY, CAPRIN1, RBMS1, PAPSS1, DEPP1, HLTF, NME5, TARBP1, LTF, UBE2E3, ABITRAM, SEC14L2, RGCC, KYNU, SLC5A6, LY6D, GALNT12, DRG1, DRC9, MUC5AC, MBTPS1, DNAJB1, MNS1, ITGA6, BCL11B,
CPA3, COG7, LANCL1, TMC5, NDP, CYP1B1, PLPP3, CD59, TCEAL9, BBOF1, MXI1, AMACR, E2F2, CLDN10, NGRN, AK4, LPP, ACTN1, TNPO2, LPAR6, CSGALNACT1, MAGEA12, SDHAF3, EXTL2, AKR1C2,
MAPK1, ARL6IP1, IFRD2, BPHL, IGFBP2, IGFBP5, SLC39A4, RNF167, HSP90AA1, PLOD2, MGAM, LMO4, MMP12, ABHD2, DNAJC9, HSPD1, EFHC2, CLC, S100B, HLA-DQA1, WNT5A, MCM5, GNAQ, SMC1A, AQP3,
PRAME, DCLRE1C, CCNF, TMEM231, TGFA, COL1A2, PRKAG1, S100A7, STEAP1, CENPF, NUSAP1, PRSS21, PLCB3, TLK1, CYP46A1, ALDH3A1, HAT1, NFATC3, ADPRM, CIB1, FOXJ1, STATH, NCOA1, MDK, TCIM,
FOXG1, RANBP1, MRPL40, EMX2, UBE2C, SMC2, F5, PRKACB, GCLC, FYB1, SPA17, KLK11, COLEC12, SMARCA1, SCD, RHOB, AKR1C3, ATXN1, ANGPT1, PRKCA, PBLD, DHRS3, JUNB, SLC2A3, PALMD,
PEX11A, SLC37A4, SMAD1, S100P, TM4SF1, STAT3, LRRC23, CARMIL1, PDZK1IP1, ALAD, APOBEC3B, PPOX, ITPKB, POLE3, PAICS, MAOA, PPP3CA, PLPP1, CUL4B, CHI3L2, NME4, RNF5, RASGRP1, GNAI1, ABCG2,
EIF4B, HMGB2, GFAP, IQCK, LRBA, PARL, IDH2, MAGEA3, COMT, SVIL, TFDP2, R3HDM2, GABRP, SLC22A4, CRYL1, FAM171A1, MCTP1, RAB5C, ALDH6A1, MSMB, SMARCA2, ALDH18A1, PRR4, CREB1, ARFGAP3,
TNFSF10, USP18, SORBS1, SNAP25, TMEM14B, ST13, SERPINB3, ODAM, FZD5, IARS2, RDX, CDKN2C, HOXD10, ENO2, PIR, TRIB2, HOXB7

Down-regulated or lower (245):
PPP1R17, FRZB, CKM, PDLIM3, ZBED2, HSPB8, GATA6, FGG, PLK2, OBSL1, ETS2, DPYSL2, DTX4, RFTN1, TMED5, ZNF611, NSG1, CDKN1A, CD200, FBXL12, RABAC1, AKT3, SLPI, PTPRE, CCN1,
TSPAN13, NES, CBS, EPHA3, WASHC5, TNFRSF10B, GOLGA8A, PRR11, ANKRD10, HSD17B2, SCNN1A, CYP26A1, THBS2, CEACAM7, BLNK, STK10, SUPV3L1, TTN, TIMP2, P2RX5, SEL1L3, SERPINB9, GPD1L, FILIP1L, TIMP3,
LAT2, OXTR, PAFAH1B1, MB, LAMP5, SLC20A1, SLC34A2, SFTPD, ALB, SERPINE2, SLC7A5, FGFR1, NPTX2, PDLIM5, PON1, DCN, ACADVL, SLC39A8, PHLDA1, ABCA2, MANBA, CXCL12, TAGLN, TMEM176A, ALAS1,
EHD3, SERPINA5, ACAA2, PTGDS, SCGB1D2, ADH1B, SMAD7, CHST15, ASPN, CILP, LAMA2, ARHGAP44, SLC19A2, CLEC3B, TMEM176B, FBXW12, CXCL2, KRT8, ZFPM2, SLC38A1, DUSP11, SERPING1, ENTPD4, CTSL, FZD2,
CCL21, ESR1, L1TD1, LIPG, FGF9, RTN2, ZNF721, NNMT, ANOS1, GAL, LGALS3BP, KLHL41, IFI27, RET, ID3, C7, MYL1, PNMA8A, ADAP1, L1CAM, EPHB2, TNNI1, TIMP1, EEF1A2, TENT4A,
UGT2B17, SCGB2A2, PXDN, CXCL14, VAMP1, OPN3, RGS13, JMJD6, DST, GREM1, MEST, CD55, ENPP1, CFH, CELF2, COL16A1, IKZF1, RCAN2, ELN, PDGFRL, CA2, SOD3, NIT1, NOTCH2NLA, FCHO1,
RGS16, MEF2C, PHLDA2, CDV3, SCD5, CHAC1, CACNA2D2, EXT1, PDGFRA, SLC12A2, TLE4, SCGB2A1, LGALS4, PLEKHM1, CDH1, PLXNC1, ADGRG2, SRGN, CLIC5, JCHAIN, CLU, MTCL1, ADCY9, TRIB3, ZNF160,
OSBPL10, ADAM19, PDGFD, TIPARP, TCF4, EREG, NFKBIA, DNAJA3, CPB1, ABAT, ASS1, VDR, SRD5A1, PRSS3, SMARCD3, POLG2, GOLGA8H, ADGRA2, METRN, SLC30A1, STX7, SDC1, POU2AF1, ZNF586, TNNT1,
CRABP1, EDN3, AREG, SELENBP1, RUFY3, FUT1, KRT7, SGCE, RARRES2, ADGRF5, HSD17B6, C4BPA, CCL19, ZNF83, INHBA, IER5, SFTPB, PTN, AMIGO2, SFRP4, TNNI2, MS4A1, MMP2, COL14A1, IRF8,
FEZ1, STK17A, ABCB4, KCNS3, SOX11, ORC1, SLC46A3, KIF1A, CRP, FOXF1, BMP4, PTGIS, CAVIN3, LDOC1, PAPSS2, ELOVL1, IGF1, PLS3, UGT2B15, RASSF2
